Organism: Homo sapiens
Source: Enrichr library L1000 Kinase and GPCR Perturbations
Set type: genes differentially expressed after knockdown, knockout, mutation or overexpression of the named gene
Resource: https://clue.io/

Up-regulated or higher (300):
AP5S1, CYB561D2, LOC100506162, GABRG3, NAB1, MYCBP, KRT37, TBXA2R, ACE, IL1RAPL2, MRTFA, ZNF507, ADAM18, NPIPA1, MNS1, SLC35F6, SLC5A2, FASLG, TACR2, IKZF4, PSG1, NDUFA6, TAS2R8, RCL1, HYAL4,
ARSA, SPATA31F2P, HDAC11, YAF2, NAALAD2, ERAP2, UQCRFS1, HYDIN, OGN, VPS37A, DGCR8, LINC02249, PSG11, PSME2, RGS19, DLGAP5, LOC100507284, MRPL2, CLEC7A, KIT, TRPM6, DZANK1, KRTAP4-7, FAR2, MTA1,
BMP1, RPS15, HLA-B, KLHL41, PCDHB1, DKFZP434C153, GJD2, ACSM1, ACSBG2, DAZAP1, CNTLN, KRT31, OR2S2, KIAA1654, HLA-C, LOC100272216, MCF2L-AS1, RPS9, HSPA1A, KCNK13, STK32B, GFOD3P, HOXA10, HECTD4, UMOD,
PKNOX2, LINC00597, BRIP1, OR5I1, G6PC2, TTLL5, NOL6, OSR2, GNB1L, RAD17, QPCTL, HRH4, MPL, POU4F3, NOTCH3, TG, TPSG1, LECT2, LTF, LOC100505870, SLC6A2, GPSM2, SPATA2, KDM4D, RNASE3,
NMB, HPSE2, ABCB8, PLCE1, DCLK2, AFM, LOC1720, SPPL2B, SPATA6L, SCN3B, SLC2A9, JRK, LOC81691, AMPD3, SMIM2, SMC5, SRSF6, DMXL2, PSG9, GPR32, SAP130, ENOX2, AP4E1, KIR2DL1, L3MBTL1,
TBX2, LYRM2, PRAMEF11, CLPP, ZNF174, RPL28, MED31, THBS4, SLC19A3, POLR1B, PTPRJ, COPZ2, CRYBG2, RAB28, HLA-DOA, KRTAP2-4, B3GALT1, CACNA1G, FOXO3, SOCS3, FHL3, METTL22, RAB11FIP1, GAGE1, CTNS,
RXRG, KRT19P2, LYN, CYP3A43, SOCS5, KCNQ3, MYL3, H4C8, TBX19, ZNF574, TMOD1, IFT81, OR3A1, PEAK1, PKD1P1, NME5, PLIN3, PXMP4, PGAM1, SLC5A7, KRT32, NBR2, SLC5A12, C8A, RHEB,
ANKRD7, PHF20, OR12D2, PHC3, TNR, OGA, MTOR, RANBP6, KLHL9, ZNF695, TLE6, CCDC7, SLC7A6, CYP2C9, CT55, BAIAP3, F7, IBA57, ZC2HC1C, VPS4B, LMF1, WDR5B, AZGP1P1, KLHL35, BRME1,
SUGP1, CXCR1, RPL26, NPRL3, TBC1D30, OR2B2, PKD2L1, SCN11A, ADTRP, ICOSLG, ADGRG3, RHCG, CCR6, SCFD1, RUNX1-IT1, TMEM140, IFNA21, BCL3, PRDM11, NPBWR2, LIMD2, TNK2, TOP3B, ARFGAP1, DUX4L8,
ADAM29, LRRC3, ABCA5, BRD7P3, DOCK3, CAPN9, SIRT3, ZNF518A, MLNR, RADX, SKP2, LOC100130331, SIAH1, BCL2L10, CNGA3, RAB26, NOX3, DCAF4, SLCO1A2, SLC15A3, DYM, ISOC2, SKAP1, LHFPL2, TREX1,
TEKT2, DNMT3L, CEP135, ZNF480, THRB, GOLGA2P5, CPN2, ERMP1, KIR2DL2, UBQLN3, FAM204A, HLCS, DYNC1I1, OPN1SW, TAAR3P, TAS2R7, CT62, ZC3H7B, TNNI2, SAA4, TESMIN, RREB1, KRT24, KRT13, CFAP45,
RBFA, DCAF6, STXBP6, LOC100272228, LRRC1, FAM106A, LOC100131510, TXLNG, RELB, FSHB, SYCE1L, SERPINB10, CBX8, GEMIN7, HACL2, MSH4, PALLD, PVT1, C1R, MCFD2, CSN1S1, ADGRB3, TUB, APOBEC2, RGS12

Down-regulated or lower (300):
A4GALT ABCB6 ABCB7 ACAA2 ADGRE3 ALG3 AMFR AMHR2 ANAPC10 ARB2A ARHGAP1 ARHGDIB ARID4B ARMC6 ARMC7 ARSJ ASB1 ASIC4 ASIP ATP2B4 ATP6AP1 ATP6AP2 ATP6V0A2 ATP6V0E2 ATXN7L1
AVL9 B3GNT2 BAZ2A BCL2L11 BEND5 C13ORF41 CACNB3 CACNG5 CADPS CAMSAP2 CAND1 CCDC88C CD1D CD63 CD93 CDC27 CDC37L1 CDC42EP4 CDKL1 CDKN2D CDS1 CEPT1 CERS6 CIDEC CIITA
CLDN11 CLK2 COPS7A COQ2 CPLX2 CPS1 CREB3 CRY2 CRYM CUEDC1 CUX1 CWH43 CYP20A1 CYP2B6 CYP2C18 CYP4A11 DNAH2 DNMT3B DOP1A DPF2 DUSP3 DYNC1H1 E2F1 ECE1 EDAR
EFNB1 EGR1 EID1 ELAVL1 ENOPH1 EVX1 EXOSC2 EXTL1 FABP2 FAM168B FBXO41 FCAR FKBP15 FLJ13224 FLNC FRYL GBA3 GDF15 GLP2R GLRX2 GMEB1 GNL3LP1 GNRH2 GPR107 GPR25
GPR3 GPX5 GRB10 GRIK3 GRIN2B GRM7 GYPE GYS2 H2BC3 H3-4 HAMP HAPLN2 HECW1 HMCES HNF1A HNRNPDL HNRNPM HTRA2 HUNK ICE2 IER5 IGH IGHG1 IL25 IQCE
ITCH ITGAL ITPKB KAT6A KAT7 KATNA1 KCNH4 KCNV2 KCTD2 KIAA0319 KIF1A KIF1C KSR1 LANCL2 LARGE1 LARS2 LCMT2 LHX3 LINC00652 LLPH LOC57399 LOC79999 LSM12 M6PR MACROH2A1
MAL MAP3K13 MAP7D3 MAST1 MAST2 MCCC1 MEA1 MED27 MKRN3 MLEC MMUT MORC3 MPHOSPH10 MR1 MRC2 MROH7 MRPL35 MRPL44 MRPL58 MRPS14 MUC3A MUC3B MUC6 MUS81 NABP2
NACC2 NAGLU NBR1 NCOR2 NDUFA9 NIN NKX6-1 NOL8 NPHP1 NR2E1 NR4A1 NRG1 NRXN1 NSD3 NTRK3 OCA2 OPA1 OR3A2 ORC3 OSBP2 OTUD4 OVOL1 P3H2 PABPC1 PCDHA2
PCDHB6 PDCD2 PF4V1 PGCKA1 PHF2 PHF24 PHLDB1 PIN1P1 PKD2L2 PLEKHA6 PLEKHB2 PNMT POLG POMGNT1 PPIB PPP1R26 PRKAA1 PRMT8 PRX PTBP3 PTH1R PTPN1 PTPN12 PTPN2 RAB40C
RABGGTA RAC3 RAD54L2 RASAL2 RBM17 RBMS2 RHBDF2 RMND1 RNF139 RPGRIP1 RPP14 RRP8 SCAMP1 SCAND1 SDC1 SDF2 SEC62 SFT2D2 SH2B3 SHC1 SIK3 SIRT1 SLC12A8 SLC19A4P SLC25A4
SLC25A42 SLC30A1 SLC35A2 SLC4A4 SLITRK5 SMAD9 SMIM7 SND1 SP4 SPRY2 SPTLC1 SPTLC3 SSRP1 SV2B TAB2 TACC1 TAOK2 TAS2R3 TAT TBK1 TCP1 TCP11L1 TECPR2 TEX13A TFAM
THSD4 TMEM14A TMEM160 TMEM238L TMEM63A TNFRSF12A TNPO2 TRIM31 TTLL3 UBE2C UBXN7 UCP1 UFL1 UPF3B WNK1 WNT10B ZDHHC3 ZNF136 ZNF250 ZNF460 ZNF550 ZNF771 ZNF79 ZNF93 ZZZ3

Gene set: TYRO3 knockdown 96h HCC515
